Organism: Homo sapiens
Source: DSigDB
Evidence: expression signature from Connectivity Map microarrays

Down in PC3 cells (1):
ENO1

Compound: roxarsone
